gfi1b 22201127 amulv gof mouse gpl6246 gds4302
Mus musculus, Enrichr library TF-LOF Expression from GEO

Study: GDS4302
Set type: genes differentially expressed after knockdown, knockout, mutation or overexpression of the named gene
Resource: http://www.ncbi.nlm.nih.gov/geo/

Up-regulated or higher (794):
2210016L21Rik, AB124611, Abca7, Abcb6, Abcb8, Abhd16a, Abhd18, Abhd2, Abhd8, Abr, Acd, Ace2, Acly, Acox1, Acox3, Acss2, Actn1, Adam15, Adap1, Adcy7, Adgra3, Adissp, Adss1, Agbl5, Agpat2,
Ahdc1, Akap17b, Alas1, Aldh9a1, Alg2, Alkbh4, Alox5ap, Angptl4, Ankhd1, Ap1b1, Apaf1, Arap1, Arf1, Arfgap3, Arhgap31, Arhgap45, Arhgap9, Arhgdib, Arhgef39, Arid3a, Armcx3, Arrdc2, Dok1, Asf1b, Asl,
Atg12, Atmin, Atp13a2, Atp2a3, Atp5if1, Atp5mf, Atp6v0a2, Atp6v0c, Aup1, B2m, B3galt5, B3gnt7, Baiap2, Batf, Bbln, BC017643, BC034090, Bcap29, Bckdk, Bcl11a, Bcr, Bhlha15, Bhlhe40, Bivm, Bloc1s1,
Brca1, Bri3bp, Cacnb1, Calhm2, Camkk1, Cars2, Casp6, Cass4, Cbfa2t3, Ccdc47, Ccdc97, Cd151, Cd2, Cd300lf, Cd37, Cd72, Cd79b, Cd81, Cdc25b, Cdca3, Cdipt, Cdk2ap2, Cdk5rap2, Cdk5rap3, Cdkn2d,
Cdyl, Cenpm, Cep89, Cercam, Cfp, Chchd10, CHR11:79408664-79408770, CHR12:52930652-52933441, CHR14:26484694-26485059, CHR15:80870073-80870202, CHR17:27236796-27238132, CHR1:193614862-193615196, CHR2:13479475-13481951, CHR2:3208650-3208790, CHR2:88339251-88340169, CHR4:53579402-53579547, CHR4:68771705-68771811, CHR6:48889788-48890126, CHR7:107651740-107655935, CHR7:15364022-15364121, CHR8:129570816-129571034, Chrnb1, CHRX:151145801-151145908, CHRX:48397188-48397997, Chst12,
Chst3, Chsy1, Cic, Cish, Clec2i, Clgn, Cln6, Clptm1, Clptm1l, Cnih4, Cnn2, Cnnm4, Cnpy2, Cnst, Cntd1, Coa3, Colgalt1, Commd5, CONTROL, Cope, Coro1a, Cox4i1, Cplx2, Crh, Crip1,
Crtc2, Csprs, Csrnp1, Cst7, Cstpp1, Ctdsp2, Ctdspl, Ctsa, Ctsd, Cxcr5, Cxxc5, Cyb561a3, Cyb561d2, Cybb, Cyp4f16, Cyth4, Dab2ip, Dcaf11, Dclre1a, Ddc, Ddit4, Ddost, Ddx49, Dennd2d, Dennd3,
Dennd6b, Derl1, Dhcr24, Dhx58, Dna2, Dnaaf1, Dnajc24, Dnajc3, Dnajc9, Dnmt3a, Dolk, Dpagt1, Dpp9, Dtx2, Dusp7, E2f2, Ece1, Ech1, Eeig2, Efhd1, Eif2b2, Ell2, Elovl7, Emc10, Eme1,
Eme2, Emid1, Eng, Entpd6, Ephb6, Erg28, Ermp1, Erp29, Erp44, Etfdh, Ext2, F8, Fads1, Fam220a, Fam234b, Fanca, Fbxl15, Fbxo44, Fbxo6, Fbxo7, Fdxr, Fen1, Fermt3, Ferry3, Fgd2,
Fgfr1op2, Fhl3, Fkbp5, Fkbp8, Flad1, Flt3l, Foxp4, Fstl3, Fuca2, Fxyd5, Gabarap, Gadd45a, Galnt2, Gas2, Gatd3a, Gdpd1, Gfpt1, Gga2, Gltp, Gm5471, Gm7609, Gm8615, Gmfg, Gna13, Gna15,
Gnb5, Gns, Golm1, Got1, Gpr137b, Grb10, Grb7, Grina, Grk5, Grk6, Grn, Grpel2, Gsn, Gstt2, Gtf2h5, Gtf2i, H13, H2-DMb2, H2-Eb2, H2-Ob, H2-Q6, H2-T22, H2-T24, H4c16, H6pd,
Hax1, Hddc3, Hdlbp, Hepacam2, Hes1, Hexd, Hid1, Hinfp, Hip1r, Hmg20a, Hmgcl, Hmox1, Hnf1b, Hnrnpul1, Hspa4l, Hspb6, Htra2, Hyou1, Ier5, Ifih1, Ifitm3, Ift172, Ift27, Igll1, Ikbip,
Ikzf3, Ikzf5, Il15ra, Il1r2, Inf2, Ing1, Inpp5b, Iqcg, Iqsec1, Irak3, Irf2bp2, Irf8, Irgm2, Isg20, Itgb2, Itm2b, Itpk1, Itpr3, Jak2, Jak3, Jtb, Jund, Kcnab2, Kctd2, Kdelr1,
Kdelr3, Kdm2b, Kdm4a, Kmo, Krtcap2, Laptm4a, Larp1b, Lasp1, Lats2, Lax1, Lce1l, Lcp2, Ldb1, Ldlrap1, Lgals3bp, Limk1, Litaf, Lix1l, Lman1, Lman2l, Lmf2, Lmo2, LOC100503889, Sap25, Lrrc57,
Lrwd1, Lsp1, Ly6e, Lysmd1, Lyz1, Lyz2, Mad2l1bp, Maged1, Man2b2, Map2k3os, Map3k12, Map4k1, Map4k2, Marchf5, Mast1, Mast3, Mbd1, Mc1r, Men1, Metrn, Mff, Mfsd11, Mfsd12, Mib1, Mien1,
Mif4gd, Mindy1, Mink1, Mir1966, Mir671, Mmp11, Mmp13, Mogs, Mospd1, Mpp7, Mpv17l2, Mrpl45, Mrps24, Mtch1, Mtmr3, Mtss1, Mxd3, Mycn, Myl10, Myl6, Myo18a, Myo7a, Nadk2, Napsa, Ncapd2,
Ncbp1, Nceh1, Ncf2, Ncf4, Nckap1l, Ndufa3, Ndufs8, Ndufv3, Necap2, Nefh, Neu1, Nfkbie, Nfxl1, Niban3, Nipal3, Nkiras1, Noxred1, Npc2, Npcd, Cnp, Nr1d1, Nr2c2ap, Nrarp, Nrg4, Nsun4,
Nudt14, Nudt19, Nxn, Nxpe3, Ociad1, Orai2, Orai3, P2rx1, P4hb, Pagr1a, Palm, Papolg, Patz1, Pcgf2, Pcyt1a, Pcyt1b, Pde2a, Pde7a, Pdlim2, Peds1, Pex16, Pgm2, Phf2, Phospho1, Pi4ka,
Pigo, Pik3c2b, Pik3cd, Pik3r2, Pim1, Pip4p2, Pip5k1b, Pip5k1c, Pkn1, Pla2g12a, Pla2g6, Plcg2, Pld3, Plekhm1, Plekhm2, Plekho2, Plin2, Plk3, Plp2, Plpp5, Plxna1, Plxnd1, Pnp, Pnp2, Pnpla2,
Pnpla6, Pofut4, Poglut1, Poglut2, Pold4, Polr1g, Pomt1, Pon2, Pon3, Pou2f2, Ppm1m, Ppp1r16b, Ppp1r21, Ppp1r9b, Ppp2r5b, Ppp2r5c, Ppp6r1, Prcp, Prdm1, Prex1, Prkcd, Prkch, Prmt2ip, Prorsd1, Prrg4,
Cap1, Prxl2a, Prxl2c, Psrc1, Pstpip2, Pten, Pgf, Ptgs1, Ptk2b, Ptma, Ptp4a3, Ptpn22, Ptpn6, Ptpn7, Ptpra, Ptrhd1, Pttg1ip, Qsox1, Rab27a, Rab35, Rab37, Rabac1, Rac2, Rad51d, Ralgds,
Ralgps2, Rapgef1, Rapgef3, Rapgefl1, Rara, Rassf2, Rb1, Rbm5, Rcor2, Reep5, Reg2, Relt, Repin1, Rfk, Rgs14, Rhbdf2, Rida, Rilpl1, Rilpl2, Rassf4, Rit1, Rnasek, Rnf31, Rnu7, Rpn2,
Rpp21, Rprl3, Rrbp1, Rtl5, S1pr4, Samsn1, Sar1a, Saraf, Sbno2, Scamp3, Scarb1, Scarna13, Scgb3a2, Scn2b, Sdf2l1, Sec14l1, Sec23b, Sec24d, Sec61a1, Sema3g, Sema4a, Sema6b, Sema6d, Sema7a, Sla,
Septin1, Septin9, Sft2d2, Sfxn4, Sh2d2a, Sh3bp1, Sh3bp5, Sh3glb2, Shisa5, Siah2, Sidt2, Sik1, Sirt2, Sirt7, Ski, Sla2, Slc12a7, Slc14a1, Slc15a3, Slc17a9, Slc1a5, Slc25a11, Slc25a20, Slc25a25, Slc28a2b,
Slc29a3, Slc2a1, Slc2a9, Slc35b1, Slc35c1, Slc35h1, Slc39a1, Slc39a7, Slc43a2, Slc44a1, Slc44a4, Slc45a4, Slc48a1, Slc50a1, Slc52a3, Slc66a1, Slc6a19, Lat2, Slc9a1, Slco4a1, Slpi, Smpd1, Snap29, Soat1, Socs3,
Xdh, Sord, Sp140, Sp140l2, Spcs2, Spib, Spin1, Spn, Spop, Sqstm1, Srd5a3, Srebf2, Srgn, Srp9, Srprb, Ssbp3, Ssc5d, Ssr1, Ssr2, Ssr3, Ssr4, St14, St3gal2, St7l, Stab1, Stard3,
Sting1, Stk40, Ston1, Stt3a, Stx2, Stx5a, Stxbp2, Sun2, Suox, Surf4, Susd1, Sv2a, Syne3, Syt11, Syvn1, Tada2b, Tagap, Tap1, Tap2, Tapbp, Tas2r110, Tbc1d31, Tbl2, Tbrg1, Tcf25,
Tcf7, Tctn1, Tfdp2, Tgfb1, Tgm1, Themis2, Ticam1, Tifab, Tk2, Tkt, Tln1, Tlr9, Tm6sf1, Tm7sf3, Tmbim4, Tmco6, Tmed1, Tmed3, Tmed7, Tmem120b, Tmem147, Tmem214, Tmem237, Tmem248, Tmem254,
Tmem259, Tmem39a, Tmem50a, Tmem59l, Tmem63a, Tmem63b, Tmem86a, Tmt1a3, Tmub2, Tmx4, Tnfaip3, Tnfaip8l1, Tnfrsf13b, Tnfrsf13c, Tnfrsf26, Tor1a, Tpcn1, Tpd52, Tpm1, Tpmt, Tprn, Traf7, Tram1, Trappc1, Trem1,
Treml2, Trgv2, Trgv4, Trim46, Trim8, Trmt2a, Trpv2, Tsku, Tspan14, Tspan31, Tstd3, Ttll12, Ttpal, Ttyh3, Twf2, Txnip, Ube2l6, Ube4a, Ubtf, Ubxn2a, Uck2, Uckl1, Ucp2, Ufsp1, Uggt1,
Unc119, Unc93b1, Uqcrh, Uso1, Usp20, Vamp8, Vasp, Vav2, Vcl, Vcpip1, Vegfa, Vmn2r79, Vpreb1b, Vpreb3, Vps11, Vps28, Vps8, Wbp1, Wdr6, Wsb2, Xbp1, Xtbd1, Xxylt1, Ypel2, Ypel5,
Ywhag, Zap70, Zbtb32, Zbtb38, Zbtb45, Zc3h4, Zcchc18, Zcrb1, Zfp120, Zfp296, Zfp35, Zfp36l2, Zfp385a, Zfp810, Zfpm1, Zmiz1, Zmiz2, Zranb3

Down-regulated or lower (519):
Mir490, Adat3, CHR7:82148692-82151920, Arpc5l, Casp8, Dap, Dip2b, Gzme, Abhd17b, Pes1, Or4c123, Far1, Cobll1, Nek10, Dock10, Barx2, Ngly1, Adgrf3, Acad8, Usp53, Or2a51, Lrrc4c, Ipmk, Clec12a, Tmem106a,
Il7r, Atp1b1, Or7d12-ps1, Rcsd1, Stam, CHR7:50229070-50229465, Chd3, Top1mt, Gart, CHR9:49633974-49634080, CHRX:131227856-131230954, Nfkbiz, Crhbp, Mir181b-2, Mcm9, Usp26, Tspan8, Hacd1, Csf1, Or13a17, Ankrd33b, Bmal1, C1qtnf3, Igkv4-68, Gbp4,
Rgs8, Smarca4, Gvin-ps6, Or10aa3, Rbms1, Slc9a7, Grhl1, P2ry13, Slamf7, Bank1, Pigt, 1110059E24Rik, Slc39a6, Ppp3ca, Casp9, CHR5:139328918-139386376, Spdya, Csn1s2a, Parp1, Or10aa1, Ly9, Ap1ar, Gja1, Bmpr2, Rnase4,
Hdac9, Prkd3, Baz2b, CHR11:112686493-112693783, Gsx1, Atp6v1h, CHR4:8753356-8753493, Macir, Arrdc3, Trp53inp1, Chrnb3, Epb41l2, Hyal5, Tnfaip1, P4ha1, Nudt4, Prdm8, Arsb, Il33, Washc2, Ifrd1, Atp6ap1, Zscan21, Atp1b3, Zfp54,
Zxda, Ttc5, Slc25a4, CHR4:8774604-8774763, Pclaf, Nek6, Dpp4, Gnb4, Slamf6, Sae1, C4a, Ttc39b, Gpam, Or13a26, BC005685, Tnks2, Ivl, Ezh2, Or6c74, Rgs2, Inppl1, Ca3, Ctf1, Rcbtb1, Cd53,
CHR4:8779825-8779954, CHR12:77551988-77552293, Sec31a, Usf1, Aass, Jchain, AK129341, Nme6, Szrd1, Mtap, Tmem121b, Gm10768, Zfp706, Irf4, Ahcyl1, Atp2c1, Baz2a, Acsl1, Tigd2, Zfp353-ps, Atp23, Plekhg3, Gemin6, Glcci1, Nrip1,
Zc3hav1l, Stau1, Tgtp2, Tecpr1, CHR1:158973744-158973959, Kctd10, St8sia4, Dusp22, Gopc, Grem2, Epn1, Krtap31-1, Klhdc1, OLFR403, CHR4:8778401-8778504, CHR13:90715131-90723349, Macc1, CHR13:22909572-22910071, Btla, Pitpnb, Rnf157, 5430411C19Rik, Acp1, Yy2, BC049762,
Phlda1, Ighg, Ighv1-72, CHR4:8732298-8732435, Sell, Tsc1, CHR8:124073494-124073889, Thyn1, Pus7, Gng2, Mtif2, S100a10, Myo9a, Hipk2, 4932415M13Rik, Ildr1, Mcpt4, Vps26c, CHR5:115278582-115279224, CHR13:74036753-74036902, Cltc, CHR3:100192954-100218526, Trpc4, Map3k5, Cpm,
Tmem243, 1700006J14Rik, Ehmt2, Lcp1, Pla2g7, Slc37a3, CHR8:71853117-71853453, Cdc42bpa, Kyat3, Hmces, 9330151L19Rik, Pvr, Crisp1, Arhgap25, Dtx4, Sde2, Casp1, Plod2, Coro1c, Fetub, Rdh19, BC068281, Ppp3cc, CHR11:117345682-117350330, Plscr1,
Cbfb, Fam91a1, Capn2, Dctpp1, Snx2, Lpxn, CHR11:17197598-17198538, AK038835, Zdhhc21, Cep112, Cysltr1, Cdon, H2bc21, Zfp608, Pira7, Scoc, Rag2, Pgap2, Evl, AF043690, Rexo5, Nup205, Or2n1b, Ccdc50, Krtap12-1,
CHR10:62884149-62884487, Tpm4, Nek9, Blk, Hif1a, Mtch2, Sh2b1, Rere, Plxnc1, Slc2a3, Prpsap2, Pced1b, Arhgef33, Milr1, Rragd, CHR13:23848036-23848359, CHR13:62771656-62772263, Slc12a6, Or1o1, Gbp9, Agpat3, Xpc, Antxr2, Patj, Sesn3,
Abhd6, Slc49a4, Sgk1, Cbln2, Sympk, Dusp4, Cd36, Commd8, Tep1, Map3k14, Eml4, Cby2, Inpp5f, Aftph, Rab43, Rab19, Serpinb9e, Prss35, BC127021, Fndc3a, Herc3, Ighg3, Egr1, Rgs16, Il17d,
Ezr, Or8b37, Lmo4, Spata21, Dtna, Add2, Plau, Iftap, Ifngr2, CHRX:58060789-58061154, CHR5:65454457-65482794, Fggy, Tas2r104, Clhc1, Cisd1, Ptger4, Atp10d, Adgrf4, CHR4:8617704-8712910, Synj2bp, Ifi208, Prb1c, Sppl2c, Rap1gds1, Atp13a5,
Mela, CHR3:8215875-8216186, CHR8:78798243-78798349, CHR9:115535718-115535836, Lepr, Mir155, Kynu, Pdilt, Pgam1, Mir34c, Set, Plscr4, Nabp1, Coro7, Cd2ap, Tnfrsf19, Eaf1, Ceacam2, Skic3, CHR6:133063884-133064421, Plch1, Vamp4, Rasgrf2, Fcrl1, Nlrp3,
Gimap4, Ca5b, Igh-VJ558, Tifa, Prpsap1, Zfp60, Eif4e3, Dnajb5, Igkc, Snx29, P2rx3, Klk1b27, Mpnd, Tfrc, CHR17:82190557-82191273, Tmem171, Septin10, CHRX:19916426-19916830, Slc8a3, Ifi209, Vmn2r70, X14620, Gnptab, Ankrd34c, 9930111J21Rik1,
Camk1d, Acp6, Cplane1, Adam9, Prss30, Pecam1, Sub1, Ly96, Slc5a4a, Foxo1, Crlf3, Mecom, Ube2j1, CHR4:8781993-8782661, Map4, Arl6ip1, Pcbp4, Lvrn, Prss3b, Cacng7, Bpifa1, Klf6, AI427809, Prkacb, CHR1:175080262-175080503,
Ing3, Alyref2, Mmp10, Tbca, Lpar6, Arhgef11, CHRX:58159887-58160135, Arid5b, Erc1, Bnip3, Naglu, Plxna3, Wdfy2, Or5o1, Nrm, Or10ak9, Evi2, Arap2, Plekha2, Acbd5, CHR3:18433861-18434289, Igkv1-135, Tnfrsf21, Emp1, Dennd5b,
Cd82, Phf20, Gpr174, Tmem255a, CHR18:34284904-34285372, CHR4:8777943-8778032, Spef2, Ctse, Kansl1l, Pdp1, CHR4:115820856-115820934, Galns, Lamc1, Aph1b, Gclc, Chchd7, Tmod3, Gm10375, Pipox, Tbx20, Tgif1, Mycbpap, Etfb, Taf4b, Fgd6,
Scimp, Atp10a, Arhgap24, Tmem131l, Txndc16, Kif27, Ndufs5, Lef1, CHRX:33341189-33342424, CHR16:11347955-11403919, Aff1, Ssh2, Ppm1k, Scn8a, 1700030K09Rik, Rgs18, Rel, CHR5:23336870-23337441, Fam78a, Sccpdh, Vim, Bfsp2, Magi1, CHR1:175401557-175403928, Acbd3,
Umod, Trim62, Gm568, P2ry10, Dpm1, Cdv3, Arid1b, Setdb2, Nfia, Krt9, Pik3ca, Zfp106, Dock11, Laptm5, Gbp11, Itsn2, Glud1, Defb50, Mapk7, Fam135b, Il18rap, Ighv14-2, CHR6:122740479-122740898, Nr1d2, Ccdc198,
Fgl2, Clip1, Igkv4-59, Il10rb, Cspp1, Sap30, Acsm3, Mdh1, Mrc1, Mcoln2, Card6, Nhp2, Ugdh, Fam90a1b, Mpzl2, Asph, Ugt1a1, Ppp2r5a, Tarbp1
